Set: Pravastatin (sodium)_SW 900
Species: Homo sapiens
Database: Harmonizome dataset Tahoe Therapeutics Tahoe 100M Perturbation Atlas
Description: Pravastatin (sodium) perturbation in SW 900 cell line (Tahoe Therapeutics)
Set type: drug perturbation
Association: gene-drug perturbation associations by differential expression of gene following drug perturbation
Measurement: gene expression by RNA-seq

Increased expression (100):
NAMPT, MT2A, ITGA1, GBE1, CENPF, PRRC2C, GOLGA4, ACBD3, RPL9, ITGA2, RPL26, HSP90AA1, RPL37A, PRELID2, RPS6, RPS12, FAM13A, TMEM165, AHR, EYA1, AKAP9, EREG, TRIO, RPS21, OGA,
COG5, RPS27, RNF145, CXCL8, RPL30, CARD16, RPS8, VIM, B2M, HDGF, RB1CC1, FBXO32, TAF1D, HNRNPH1, WAC, EPS8, AVL9, NKTR, RPL18, TNKS, RPL37, RPS29, NUCKS1, EIF3E, RACK1,
KTN1, RSRC2, NBAS, TXNIP, EGLN1, RPLP1, PPP1R15B, TENT2, ESYT2, RBM25, PNISR, RAB18, MNAT1, BASP1, PDE4D, RO60, SEC31A, PTK2, ZNF292, TPI1, NOP58, SMOX, FBXL5, NAP1L1, MIS18BP1,
LIFR, RPL11, TPR, CEP350, CD109, PIBF1, PAN3, RICTOR, APLP2, LYN, RPL28, RBMS3, FHIP1A, CCDC88A, WDR43, TNRC6A, ETV6, TRA2A, PRKRIP1, SFXN1, ARID4B, RPL23, TXNRD1, UBE2K, SREK1

Decreased expression (100):
- VCL (vinculin)
- FN1 (fibronectin 1)
- NRG1 (neuregulin 1)
- ASPH (aspartate beta-hydroxylase)
- NTN4 (netrin 4)
- GAPDH (glyceraldehyde-3-phosphate dehydrogenase)
- EXT1 (exostosin glycosyltransferase 1)
- CYP1B1 (cytochrome P450 family 1 subfamily B member 1)
- CDH11 (cadherin 11)
- ERO1A (endoplasmic reticulum oxidoreductase 1 alpha)
- NDRG1 (N-myc downstream regulated 1)
- MYH9 (myosin heavy chain 9)
- ABCA1 (ATP binding cassette subfamily A member 1)
- PALLD (palladin, cytoskeletal associated protein)
- ATP2B1 (ATPase plasma membrane Ca2+ transporting 1)
- ERRFI1 (ERBB receptor feedback inhibitor 1)
- INTS6 (integrator complex subunit 6)
- SYT1 (synaptotagmin 1)
- NCOA7 (nuclear receptor coactivator 7)
- ZSWIM6 (zinc finger SWIM-type containing 6)
- HSPA5 (heat shock protein family A (Hsp70) member 5)
- PDLIM5 (PDZ and LIM domain 5)
- AEBP2 (AE binding protein 2)
- GNB1 (G protein subunit beta 1)
- GRB10 (growth factor receptor bound protein 10)
- RAI14 (retinoic acid induced 14)
- PHLDA1 (pleckstrin homology like domain family A member 1)
- WSB1 (WD repeat and SOCS box containing 1)
- HIPK2 (homeodomain interacting protein kinase 2)
- HSP90B1 (heat shock protein 90 beta family member 1)
- AHNAK (AHNAK nucleoprotein)
- RNF213 (ring finger protein 213)
- SLC2A3 (solute carrier family 2 member 3)
- ARHGAP35 (Rho GTPase activating protein 35)
- SQSTM1 (sequestosome 1)
- RAB31 (RAB31, member RAS oncogene family)
- FTL (ferritin light chain)
- HMGA2 (high mobility group AT-hook 2)
- NR3C1 (nuclear receptor subfamily 3 group C member 1)
- LRMDA (leucine rich melanocyte differentiation associated)
- NRP1 (neuropilin 1)
- WDR1 (WD repeat domain 1)
- NPAS2 (neuronal PAS domain protein 2)
- FHL2 (four and a half LIM domains 2)
- RAB10 (RAB10, member RAS oncogene family)
- ELL2 (elongation factor for RNA polymerase II 2)
- RCOR1 (REST corepressor 1)
- ARHGAP5 (Rho GTPase activating protein 5)
- NXN (nucleoredoxin)
- COPA (coat protein complex I subunit alpha)
- IER3 (immediate early response 3)
- GLIS3 (GLIS family zinc finger 3)
- TGFB1 (transforming growth factor beta 1)
- RHEB (Ras homolog, mTORC1 binding)
- ENO2 (enolase 2)
- RABGEF1 (RAB guanine nucleotide exchange factor 1)
- LOC112694756 (uncharaterized LOC112694756)
- ITGA3 (integrin subunit alpha 3)
- EGR1 (early growth response 1)
- RYBP (RING1 and YY1 binding protein)
- ZNF644 (zinc finger protein 644)
- CCDC138 (coiled-coil domain containing 138)
- ERN1 (endoplasmic reticulum to nucleus signaling 1)
- CLIP2 (CAP-Gly domain containing linker protein 2)
- AHRR (aryl hydrocarbon receptor repressor)
- GFPT1 (glutamine--fructose-6-phosphate transaminase 1)
- AFF4 (ALF transcription elongation factor 4)
- ARF1 (ARF GTPase 1)
- KCNQ5 (potassium voltage-gated channel subfamily Q member 5)
- RIGI (RNA sensor RIG-I)
- CORO1C (coronin 1C)
- FNDC3A (fibronectin type III domain containing 3A)
- SETX (senataxin)
- CD55 (CD55 molecule (Cromer blood group))
- LOXL2 (lysyl oxidase like 2)
- CHST15 (carbohydrate sulfotransferase 15)
- ARIH1 (ariadne RBR E3 ubiquitin protein ligase 1)
- CRK (CRK proto-oncogene, adaptor protein)
- IGFBP3 (insulin like growth factor binding protein 3)
- KSR1 (kinase suppressor of ras 1)
- MYO10 (myosin X)
- TNS3 (tensin 3)
- TTC19 (tetratricopeptide repeat domain 19)
- EPAS1 (endothelial PAS domain protein 1)
- NBEA (neurobeachin)
- LOC102724023 (glutamine amidotransferase class 1 domain containing 3B)
- KCNMA1 (potassium calcium-activated channel subfamily M alpha 1)
- FBXO11 (F-box protein 11)
- SEPTIN9 (septin 9)
- MAP1B (microtubule associated protein 1B)
- CPEB2 (cytoplasmic polyadenylation element binding protein 2)
- WWTR1 (WW domain containing transcription regulator 1)
- LOX (lysyl oxidase)
- ABR (ABR activator of RhoGEF and GTPase)
- ACTG1 (actin gamma 1)
- BICD1 (BICD cargo adaptor 1)
- ACTN1 (actinin alpha 1)
- FLNA (filamin A)
- S100A10 (S100 calcium binding protein A10)
- DDX5 (DEAD-box helicase 5)
